Organism: Homo sapiens
Source: Enrichr library LINCS L1000 Chem Pert
Set type: genes differentially expressed after treatment with a drug or compound
Resource: https://clue.io/

Up-regulated or higher (48):
PLPP2 CDKN1A C2CD5 PHKA1 EIF2S3 DMD GULP1 RGS5 ZNF586 HOXA5 ALDH1A2 CAMK2N1 TBX2 SPRY2 ITGA6 TMEM158 ABCA1 FCGBP GDF15 MACF1 ANKRD36B MID1 LETMD1 SPRED2 IRS2
ZNF91 CHAC1 PHIP MAGEA3 CHI3L1 TBC1D8 NEBL ADGRG6 OGT UCP2 TSPAN1 MTA1 NSUN5P1 S100P HMGA1 RGS17 GALC COL15A1 WSB1 ABCC5 DEFA4 FAR2 FST

Down-regulated or lower (100):
- ABAT (4-aminobutyrate aminotransferase)
- ACTB (actin beta)
- AK4 (adenylate kinase 4)
- ANG (angiogenin)
- ARG2 (arginase 2)
- AUTS2 (activator of transcription and developmental regulator AUTS2)
- BAG3 (BAG cochaperone 3)
- BNIP3 (BCL2 interacting protein 3)
- C3 (complement C3)
- CCDC92 (coiled-coil domain containing 92)
- CCL20 (C-C motif chemokine ligand 20)
- CCL4 (C-C motif chemokine ligand 4)
- CD38 (CD38 molecule)
- CDH1 (cadherin 1)
- CFB (complement factor B)
- COMP (cartilage oligomeric matrix protein)
- CP (ceruloplasmin)
- CSGALNACT1 (chondroitin sulfate N-acetylgalactosaminyltransferase 1)
- CXCL14 (C-X-C motif chemokine ligand 14)
- CYB5A (cytochrome b5 type A)
- CYCS (cytochrome c, somatic)
- DCN (decorin)
- DCXR (dicarbonyl and L-xylulose reductase)
- DDX3Y (DEAD-box helicase 3 Y-linked)
- DHCR24 (24-dehydrocholesterol reductase)
- EBP (EBP cholestenol delta-isomerase)
- ELOVL5 (ELOVL fatty acid elongase 5)
- ENO1 (enolase 1)
- EPHA3 (EPH receptor A3)
- FGG (fibrinogen gamma chain)
- FKBP11 (FKBP prolyl isomerase 11)
- FKBP14 (FKBP prolyl isomerase 14)
- GAD1 (glutamate decarboxylase 1)
- GPX3 (glutathione peroxidase 3)
- HIGD1A (HIG1 hypoxia inducible domain family member 1A)
- HLA-DRA (major histocompatibility complex, class II, DR alpha)
- HMGCS1 (3-hydroxy-3-methylglutaryl-CoA synthase 1)
- HSPB8 (heat shock protein family B (small) member 8)
- IGFBP3 (insulin like growth factor binding protein 3)
- IL32 (interleukin 32)
- JMJD6 (jumonji domain containing 6, arginine demethylase and lysine hydroxylase)
- JPT1 (Jupiter microtubule associated homolog 1)
- KDELR2 (KDEL endoplasmic reticulum protein retention receptor 2)
- LDLR (low density lipoprotein receptor)
- LRIG1 (leucine rich repeats and immunoglobulin like domains 1)
- LRRC59 (leucine rich repeat containing 59)
- MAPKAPK5 (MAPK activated protein kinase 5)
- MLEC (malectin)
- MLLT11 (MLLT11 transcription factor 7 cofactor)
- MSMO1 (methylsterol monooxygenase 1)
- NAT1 (N-acetyltransferase 1)
- NPTX2 (neuronal pentraxin 2)
- NRN1 (neuritin 1)
- OXSR1 (oxidative stress responsive kinase 1)
- P4HA2 (prolyl 4-hydroxylase subunit alpha 2)
- P4HB (prolyl 4-hydroxylase subunit beta)
- PDIA3 (protein disulfide isomerase family A member 3)
- PDZK1IP1 (PDZK1 interacting protein 1)
- PFKP (phosphofructokinase, platelet)
- PGAM1 (phosphoglycerate mutase 1)
- PGK1 (phosphoglycerate kinase 1)
- PGM1 (phosphoglucomutase 1)
- PHGDH (phosphoglycerate dehydrogenase)
- PLAGL1 (PLAG1 like zinc finger 1)
- PLOD2 (procollagen-lysine,2-oxoglutarate 5-dioxygenase 2)
- PNP (purine nucleoside phosphorylase)
- PRDX4 (peroxiredoxin 4)
- PTP4A1 (protein tyrosine phosphatase 4A1)
- PYCR1 (pyrroline-5-carboxylate reductase 1)
- RAB8A (RAB8A, member RAS oncogene family)
- RBP1 (retinol binding protein 1)
- RDH11 (retinol dehydrogenase 11)
- RHOB (ras homolog family member B)
- RNASE4 (ribonuclease A family member 4)
- S100A8 (S100 calcium binding protein A8)
- S100A9 (S100 calcium binding protein A9)
- SCARB1 (scavenger receptor class B member 1)
- SCD (stearoyl-CoA desaturase)
- SERPINA3 (serpin family A member 3)
- SERPINB9 (serpin family B member 9)
- SLC16A3 (solute carrier family 16 member 3)
- SLC1A1 (solute carrier family 1 member 1)
- STC2 (stanniocalcin 2)
- SUB1 (SUB1 regulator of transcription)
- TDG (thymine DNA glycosylase)
- TFAP2B (transcription factor AP-2 beta)
- TMED2 (transmembrane p24 trafficking protein 2)
- TMED9 (transmembrane p24 trafficking protein 9)
- TMEM45A (transmembrane protein 45A)
- TNS1 (tensin 1)
- TPI1 (triosephosphate isomerase 1)
- TSPAN13 (tetraspanin 13)
- TUBA4A (tubulin alpha 4a)
- TUBB2A (tubulin beta 2A class IIa)
- UCHL1 (ubiquitin C-terminal hydrolase L1)
- VDAC1 (voltage dependent anion channel 1)
- XBP1 (X-box binding protein 1)
- YWHAE (tyrosine 3-monooxygenase/tryptophan 5-monooxygenase activation protein epsilon)
- ZBTB18 (zinc finger and BTB domain containing 18)
- ZNF274 (zinc finger protein 274)

Set: LJP007 HA1E 24H-INK-128-0.37
